# PRMT5 MV4-11 knockdown GSE75215

Organism: Homo sapiens
Source: Enrichr library RNA-Seq Disease Gene and Drug Signatures from GEO
Set type: genes differentially expressed between conditions of a GEO RNA-seq study
Resource: http://www.ncbi.nlm.nih.gov/geo/

Up-regulated or higher (498):
SESN2, PARP1, ELANE, PTPN11, CDC42EP3, FLNA, RPS19, GANAB, KDM4A, HSP90AB1, NOL6, U2AF2, ILF3, PDCD11, PABPC1, JUND, RPL23, NIBAN1, WARS1, SF3A3, CTSD, ALDH1L2, MT-ND3, TNFRSF10B, PA2G4,
MTHFD2, NOP56, ERP29, NCSTN, SMCHD1, NCR3LG1, MARVELD1, MSN, TRA2B, PLXNA1, COL6A3, XPOT, XRCC6, DDIT4, MT-ND4, GLYR1, GHITM, TRIM22, TARS1, ANKLE1, RNASE2, SEC61A1, EIF3K, LAPTM5, RAD23A,
CTSB, HOMER3, PKD1, ATXN10, SLC22A15, PSMA7, PDCD4, KIAA0930, CDK6, FTH1, NIN, RSL24D1, STXBP2, PUS1, ELF1, GDF15, STARD7, MYB, POLR1A, SLC38A2, ENO1, APP, NTSR1, MTRNR2L8, HSPA8,
RPS8, LAIR1, TUFM, MTHFD1L, YBX3, NOP2, SNRPN, LYN, ZFR, RBM39, DST, AZIN1, DDOST, NQO1, TGOLN2, PYGL, CCT7, SARS1, PRSS57, MARS1, SRSF6, SETD7, HUWE1, PDIA3, APLP2,
IDH1, CNBP, C3orf80, RBBP4, NME1-NME2, RPL7L1, OGT, MYCBP2, RPS3, HIP1, SCRIB, MS4A3, PRPF19, PPIF, EEF1D, RGS16, C1QBP, SMN2, RAP1B, HEATR1, SLC1A4, HNRNPH3, GARS1, VARS1, PABPC4,
SERINC2, XBP1, FTL, SLC7A1, SEC16A, DRAM1, FUT4, RPLP1, COLGALT1, MAN2B1, EIF4E, CTSG, SRSF3, CDC37, RAB27A, BSG, PEA15, TGFBR1, TASOR2, ERAP1, OAF, MFAP4, PLAGL2, KBTBD11, CAD,
TSN, SURF4, IRF2BP2, MLC1, AZU1, MYBBP1A, NOP14, NOTCH1, GLUD1, SF3B6, RPL6, PRMT1, EIF5A, PTPN13, MDM2, YTHDF2, RAN, TRIB3, PRDX1, HNRNPF, MTRNR2L1, BCAT1, TMBIM6, MGST1, RBM38,
S100A11, RPS12, PYCR1, LYST, RAD23B, HYOU1, SMARCA4, DYNC1H1, RPSA, LAPTM4B, PSAP, KSR1, DNAJC10, QSOX1, EPRS1, PRRC2A, AK2, CEBPA, PFAS, SHMT2, TRIM44, YARS1, WDR12, HSP90AA1, IRF8,
CD63, HSPA5, PRAM1, ARPC1B, CHST11, DKC1, MT-CO1, MCEMP1, SLC7A2, NPM1, PSPH, IPO9, LONP1, EIF4G1, DCAF13, ODC1, BEX1, MED1, TSEN15, ANKRD11, RANGAP1, SLC7A5, FUS, SREK1, SEC63,
GRN, GFI1, RPL26, CES1, RBM3, API5, DNASE2, MDN1, POFUT1, PYGB, PCNA, MTRNR2L12, MTO1, SON, RPL3, SDCBP, TPM3, SSR1, C11orf58, TXN, MT-CO3, EXOSC8, FARSA, SERBP1, ISCU,
GTF3A, RUVBL1, SLC38A1, EIF4EBP1, PLAU, AKAP1, PPP1R27, FAR1, NFE2L1, MTRNR2L6, ARHGAP45, PES1, PECAM1, CS, EIF5B, ASCC3, SRSF7, P2RY8, LTAP1, ARMC6, MT-ATP6, RASGRP2, FAM107B, ETF1, AEN,
RNF24, ABCF1, ANP32A, MYH9, ITPR1, WDR43, VPS13C, NME1, CCT3, BRI3BP, ATP1B3, BOP1, ABCF2, CHTOP, MYC, FNDC3B, PLEC, KCTD15, NUCLEOLIN, SAMHD1, CAPG, SLC31A1, ABR, RET, TNRC18,
HNRNPK, ATP2A2, RPL27, RPS4X, TRMT1, COMT, YWHAB, CNOT1, MT-ND2, COPB1, BZW1, EIF3C, PRNP, ARHGAP4, NOLC1, NUP210, GTF2H3, VEGFA, GTPBP4, SLC7A11, PFKFB3, ACTR2, RPN2, DHX15, FERMT3,
BCAP31, CCT6A, NAP1L1, TAF15, YBX1, RRN3, SIRPA, MT-CO2, CLEC11A, LSM4, TXNRD1, EEF1B2, SLC3A2, E2F4, STC2, AHCY, LST1, RSU1, DDX21, NADK, RPL36, CUL4A, CDK4, CYCS, PLEK,
CPD, NAA50, IRAK1, LYZ, PFDN2, PHGDH, MLST8, CPT1A, DCTN5, LRPPRC, SQSTM1, STAT1, PRKDC, NSMAF, TNPO2, TXNDC5, SYNCRIP, HAX1, MBP, OAZ1, CFL1, RCC2, WDR36, SLC39A14, NSUN2,
HMGA1, DOCK10, ITGB1, UBTF, SESN1, GPT2, EEF1A1, CNDP2, SRGN, PLRG1, RPL28, MAT2A, PSAT1, B4GALT5, HERC2P2, HNRNPA0, IGF2R, PCM1, SNRPB, GART, SLC1A5, TKT, MT-ND1, CCT5, MT-CYB,
TMSB4X, KDM7A, PKD1P1, ASNS, PPT1, SLC25A6, UBAP2L, RRP12, AC138969, TPT1, G3BP1, ALDH2, PKM, TOR3A, MFNG, VLDLR, MT-ND5, RNH1, SET, RPL10, PRELID1, TTYH3, CLPTM1L, STIP1, PDCD6IP,
NARS1, HSPA4, RPL8, PXK, HMGN2, TCEA1, PRTN3, PTGES3, ZNF146, PYCR2, MFSD1, RPS16, ACSL1, DDX46, TRPM2, IL17RA, CYFIP2, EIF3A, PGD, NOMO2, BAX, ABCE1, EMILIN2, KIF21B, CHCHD2,
ZMAT3, AGT, LAMP1, PRELID3B, SNHG32, TM9SF2, HSPA9, DDB1, POGK, GCN1, ASS1, CITED2, DHX9, GLO1, P4HB, PRPF8, TNF, CFLAR, CDKN1A, TMEM123, EMC10, CALR, CCAR1, SNRNP200, LARS1,
RPS5, PTP4A1, LARP1, CCPG1, EPB41L3, IARS1, H2AZ1, ARHGDIB, DEK, XPO5, NOP58, TARBP1, SRPRB, EP400, UBB, XAF1, S100P, ATIC, RAB10, EEF1G, ERLIN1, RAC2, C3

Down-regulated or lower (496):
DOCK8, GOLGA8J, HNRNPU, SAMD8, TBC1D30, SLC25A3, GDI2, RPS27, HNRNPDL, FDPS, POLR1D, PARP14, GNA13, ALDOA, OGA, PLCB2, SLC9A3, PTAR1, MCM5, GPI, ZMYM3, EVL, HLA-E, SLC15A4, KIF2C,
FXR1, EIF3H, FDFT1, PPP1R18, RPL39, RPL22, P4HA1, SLC23A2, CD109, MSI2, SAFB2, VDAC3, ACP3, HLA-C, NUSAP1, RPS29, RPL9P8, RGS1, TXNIP, RPS27A, ACTB, ATP2B4, OXR1, ANXA4, ATP5F1A,
DHCR7, FAM8A1, CCT8, ZBTB33, PDP2, SLC26A6, PLCXD1, RPS15, MEF2C, PRKAB2, CDKN2C, KLHL24, RPL36A, ITGAL, RPL34, TYK2, FOS, MCL1, DDX3Y, DOCK2, ADM, NPEPPS, ZFP36, RHOBTB3, EMB,
BNIP3, KDM4B, STAT2, WASF2, RAB4A, CLK1, ATAD5, TBC1D2B, GADD45B, HLA-A, FNBP1, RPS6, SAT1, ANO6, RSRC2, SQLE, CLDND1, ELK4, RPL29, COX7C, CACYBP, PGK1, RPL13A, AHRR, RPL32,
DDX5, DAZAP2, PDIA6, MEIS1, DOT1L, SLC39A7, FNBP4, DNM1, MAPK6, RPL19, ICAM5, HOXA10, SETD5, KIFC1, UHMK1, FCGR2B, CYP51A1, MSMO1, MLLT6, DHTKD1, WDR27, GPX1, INSIG1, RBL2, PIK3C2A,
SREBF2, BNIP3L, CNN2, HP1BP3, VAV1, FSCN1, PLEKHA2, INPP5D, CD37, BAZ2A, DHCR24, CBX5, IARS2, ANKRD27, RPL36AL, RPL30, CNOT6L, HNRNPA1, RPS2, PPP1R15A, AGRN, HMGB1, GNA15, QARS, COPB2,
DDX17, FCGR2C, LDHA, RPL11, MT1X, GPSM3, IMPDH2, MAST3, SEL1L3, RPS25, PTP4A3, NKTR, RCSD1, ITM2C, SP1, ADCY7, IER2, HPCAL1, CLK3, CCNG1, MYO9B, MYO1G, GAPDH, RPL15, TAF1D,
LSS, RBPJ, RPL23AP42, ARHGEF2, PRC1, PHF10, TPX2, NREP, RRM1, UBC, MYO1B, HMG20B, PRKCB, LASP1, TMC8, MT1G, RPS18, RPL18, GMFG, RBM6, MEF2D, KAT2A, KDELR1, QPRT, CCL5,
RPL31, CCNB1, NBPF14, TNFSF9, ATG16L2, CELF1, MED13L, ZNF318, ANXA2, ADD1, RPL14, BTF3, RP11-641D5, GRK2, RPS11, RPL27A, MACF1, GOLGA8N, LPCAT4, RPS15A, MCM4, PFN1, CDK1, LDHB, YWHAE,
LAT2, MSL1, MYL12A, ZNF395, WASH5P, PNRC1, SOCS2, PTEN, RHOA, RACK1, CCNI, HMGCR, SHOX2, ZC3H11A, NSD3, RNF114, HILPDA, RNASET2, ARHGAP19, EGR1, CCNG2, MKNK2, FUBP1, LPP, TTC7A,
MYLIP, TAGLN2, CENPF, SREBF1, TIAL1, HECA, UBA52, DBI, SLITRK5, HSPA7, TUBA1B, DDX39B, HDLBP, ARHGAP11A, TMED2, SMN1, GUK1, INTS3, SFXN3, CANX, CAP1, MINDY2, CCNL1, CD46, EEF2,
ROCK2, ARAP1, ZFP36L2, MT2A, RPS7, CRKL, H3-3A, TPM4, PLXND1, DENND3, KCNQ3, NLRP3, NCAPG, INPPL1, FLT3, ZBTB43, HDGF, RPS13, S100A4, CAMK2G, NUFIP2, MSH5, CREBRF, SUGP2, PCBP2,
JPH2, H1-10, MVD, ERCC5, APAF1, KDM3A, ARHGAP30, PFKL, SEC24C, GBE1, EIF2AK1, COMMD6, ATF4, IST1, F3, HMGA2, RPL7, PAN2, JUNB, PTBP1, PDLIM1, RASSF4, EIF3L, ZBTB10, RPL23A,
NISCH, GNAI2, ASPM, JARID2, CCDC88A, MPO, LBR, EIF4G2, SPAG5, BUB1B, RAD21, ARHGAP9, LUC7L3, MT1E, PJA2, ZDHHC20, GOLPH3, HNRNPL, ARF1, RPL41, LENG8, ZNF117, COMMD3, HMGCS1, FEM1C,
MYL6, SRRM1, HNRNPD, BARX1, NCKAP1L, PPP1CC, PHF3, RPL10A, NONO, SRRM2, ATP8B3, UQCRC2, PIM3, KNTC1, PTPRC, MKI67, NFRKB, OGFR, EIF4B, CLTC, MKRN1, BUB1, CORO1C, CHCHD7, SLC25A1,
NDRG1, SUB1, SAFB, LDLR, EIF3E, WSB1, RPS14, MXD1, RPL17, NCAPD2, RPL35A, AHSA2P, IDH2, SGSM3, SLC6A8, HELZ, NUCKS1, PHIP, STMN1, ACAT2, MYO18A, ARPC2, CHD3, EHBP1L1, PFKFB4,
RPS20, BMI1, PLK1, B2M, GOLGA8A, FAM193B, ZBTB44, SCD, TUBA1C, RBM33, CALM3, GLUL, HSD17B11, CD44, PPP1R15B, RPL4, NACA, PHF1, SRSF5, SLC30A1, SSR2, H1-0, ONECUT2, AKAP17A, HOXA9,
CCNL2, RPL12, CCNB1IP1, EXOC3, BUB3, PNISR, HNRNPH1, STARD4, EGLN1, SUMO2, SLC2A3, RPS24, CD4, ARK2N, TCIRG1, ZFC3H1, ACSS2, MORF4L2, RPL13, TUBB, TMEM63A, D2HGDH, ARGLU1, HSD17B7, ZYX,
MTCH1, IDI1, WDR26, HMGN1, ITGAX, AFF1, HAUS4, NBEAL2, RAB11FIP1, PLCB3, SNX3, TOP2A, HLA-B, SDHA, ALDOC, UHRF2, RAB13, PRMT5, AHNAK, CDK5RAP3, SLC17A9, C6orf62, MRC2, PFDN5, TMSB10,
LONRF1, RPL37, RPL5, ANKZF1, JMJD1C, ENO2, RPL21, SARAF, NOP53, MAP3K1, ACTG1, MYADM, KLF6, FANCI, ZWINT, DAZAP1, GPATCH2L, NFIL3, TNIP1, VIM, ANP32B

Study: GSE75215
